Gene set: BRD-A39969961_-666_A375_6.0_h_10.0_um
Species: Homo sapiens
Database: Harmonizome dataset LINCS L1000 CMAP Signatures of Differentially Expressed Genes for Small Molecules
Set type: small molecule perturbation
Association: gene-small molecule associations by differential expression of gene following small molecule perturbation
Measurement: gene expression by L1000 assay

Increased expression (47):
- 1060P11.3
- ADM (adrenomedullin)
- BCL6 (BCL6 transcription repressor)
- CDH6 (cadherin 6)
- CHI3L1 (chitinase 3 like 1)
- CITED2 (Cbp/p300 interacting transactivator with ED-rich tail 2)
- CLDN3 (claudin 3)
- CP (ceruloplasmin)
- CSTA (cystatin A)
- DIPK1A (divergent protein kinase domain 1A)
- DPP4 (dipeptidyl peptidase 4)
- EFEMP1 (EGF-like fibulin extracellular matrix protein 1)
- ENO1 (enolase 1)
- F3 (coagulation factor III, tissue factor)
- GJA1 (gap junction protein alpha 1)
- GLUL (glutamate-ammonia ligase)
- GNLY (granulysin)
- HILPDA (hypoxia inducible lipid droplet associated)
- HOPX (HOP homeobox)
- HPGD (15-hydroxyprostaglandin dehydrogenase)
- IGFBP2 (insulin like growth factor binding protein 2)
- IGHM (immunoglobulin heavy constant mu)
- KCTD5 (potassium channel tetramerization domain containing 5)
- LIMA1 (LIM domain and actin binding 1)
- LOC100505650
- MAOA (monoamine oxidase A)
- MEIS2 (Meis homeobox 2)
- MPPED2 (metallophosphoesterase domain containing 2)
- NOL3 (nucleolar protein 3)
- P3H2 (prolyl 3-hydroxylase 2)
- PAX6 (paired box 6)
- PPIC (peptidylprolyl isomerase C)
- RBP1 (retinol binding protein 1)
- RHOBTB3 (Rho related BTB domain containing 3)
- RPL31 (ribosomal protein L31)
- SERPINB2 (serpin family B member 2)
- SFTPB (surfactant protein B)
- SLC1A3 (solute carrier family 1 member 3)
- SLC34A2 (solute carrier family 34 member 2)
- SPINK2 (serine peptidase inhibitor Kazal type 2)
- SPRY1 (sprouty RTK signaling antagonist 1)
- SRD5A1 (steroid 5 alpha-reductase 1)
- TBC1D9B (TBC1 domain family member 9B)
- TMEM158 (transmembrane protein 158)
- VEGFA (vascular endothelial growth factor A)
- WT1 (WT1 transcription factor)
- XIST (X inactive specific transcript)

Decreased expression (52):
MFAP5 GNG11 ADIRF ELK3 COMP SCUBE2 ATP6V0B TUBA4A GDF15 PPP3CA ITGBL1 WWP1 IGF1R FBN1 PRRG1 BRCA1 STOM MGLL BICC1 NET1 KLHL21 MGP PCDH9 LUC7L3 GPX2
PPIF SLC19A2 CXCL12 TOB1 COL14A1 DEFB1 TSPYL5 CCNE2 MARCKS RPS27L SRPX THBS1 S100P SFN CYBA HOXC6 FLRT2 TFAP2B KDSR AKR1C3 ARHGAP29 GPRC5A TSPAN8 DDB2 CTSK
FAM171A1 SLC20A1
